Gene list: CPC006 H1299 6H-sirolimus-10.0
Species: Homo sapiens
Database: Enrichr library LINCS L1000 Chem Pert
Set type: genes differentially expressed after treatment with a drug or compound
Resource: https://clue.io/

Up-regulated or higher (98):
- CTRB2 (chymotrypsinogen B2)
- PTPN21 (protein tyrosine phosphatase non-receptor type 21)
- AMZ2 (archaelysin family metallopeptidase 2)
- ZSCAN16 (zinc finger and SCAN domain containing 16)
- MAGOHB (mago homolog B, exon junction complex subunit)
- SOX11 (SRY-box transcription factor 11)
- ADH5 (alcohol dehydrogenase 5 (class III), chi polypeptide)
- PPFIBP2 (PPFIB scaffold protein 2)
- GRID2 (glutamate ionotropic receptor delta type subunit 2)
- CDH3 (cadherin 3)
- POLR1HASP (POLR1H antisense, pseudogene)
- ADAM18 (ADAM metallopeptidase domain 18)
- ZNF787 (zinc finger protein 787)
- ECH1 (enoyl-CoA hydratase 1)
- PMPCA (peptidase, mitochondrial processing subunit alpha)
- COL1A2 (collagen type I alpha 2 chain)
- EDA (ectodysplasin A)
- ZNF839 (zinc finger protein 839)
- HBB (hemoglobin subunit beta)
- CBLL1 (Cbl proto-oncogene like 1)
- CEP97 (centrosomal protein 97)
- ANK2 (ankyrin 2)
- EPOR (erythropoietin receptor)
- SYNGR3 (synaptogyrin 3)
- JUN (Jun proto-oncogene, AP-1 transcription factor subunit)
- ZNF93 (zinc finger protein 93)
- GNAI2 (G protein subunit alpha i2)
- ERBIN (erbb2 interacting protein)
- COPS7B (COP9 signalosome subunit 7B)
- ITGB3 (integrin subunit beta 3)
- SLC5A6 (solute carrier family 5 member 6)
- TCF12 (transcription factor 12)
- TNK2 (tyrosine kinase non receptor 2)
- CTDP1 (CTD phosphatase 1)
- CTF1 (cardiotrophin 1)
- CCL25 (C-C motif chemokine ligand 25)
- ZSCAN12 (zinc finger and SCAN domain containing 12)
- ANXA2P1 (annexin A2 pseudogene 1)
- DICER1 (dicer 1, ribonuclease III)
- CCDC91 (coiled-coil domain containing 91)
- ZZEF1 (zinc finger ZZ-type and EF-hand domain containing 1)
- PNLIPRP1 (pancreatic lipase related protein 1)
- ADRA1A (adrenoceptor alpha 1A)
- LCN2 (lipocalin 2)
- ATP6V0E1 (ATPase H+ transporting V0 subunit e1)
- TBPL1 (TATA-box binding protein like 1)
- CA3 (carbonic anhydrase 3)
- ITGB6 (integrin subunit beta 6)
- CTDSP1 (CTD small phosphatase 1)
- ZYX (zyxin)
- DNAH9 (dynein axonemal heavy chain 9)
- AGRN (agrin)
- DLGAP4 (DLG associated protein 4)
- ZNHIT3 (zinc finger HIT-type containing 3)
- HSD17B11 (hydroxysteroid 17-beta dehydrogenase 11)
- CROCC (ciliary rootlet coiled-coil, rootletin)
- CDHR1 (cadherin related family member 1)
- CEBPD (CCAAT enhancer binding protein delta)
- C2CD5 (C2 calcium dependent domain containing 5)
- RARB (retinoic acid receptor beta)
- CYP2W1 (cytochrome P450 family 2 subfamily W member 1)
- ITGB5 (integrin subunit beta 5)
- PKLR (pyruvate kinase L/R)
- TMEM258 (transmembrane protein 258)
- CPA4 (carboxypeptidase A4)
- IL16 (interleukin 16)
- BRCA2 (BRCA2 DNA repair associated)
- ZRSR2 (zinc finger CCCH-type, RNA binding motif and serine/arginine rich 2)
- MNAT1 (MNAT1 component of CDK activating kinase)
- ST3GAL6 (ST3 beta-galactoside alpha-2,3-sialyltransferase 6)
- SNCA (synuclein alpha)
- ZNHIT1 (zinc finger HIT-type containing 1)
- PNLIPRP2 (pancreatic lipase related protein 2 (gene/pseudogene))
- ARHGAP12 (Rho GTPase activating protein 12)
- CALY (calcyon neuron specific vesicular protein)
- XK (X-linked Kx blood group antigen, Kell and VPS13A binding protein)
- NUDT21 (nudix hydrolase 21)
- SLC27A3 (solute carrier family 27 member 3)
- VIPAS39 (VPS33B interacting protein, apical-basolateral polarity regulator, spe-39 homolog)
- ADA (adenosine deaminase)
- ERLIN1 (ER lipid raft associated 1)
- APBB2 (amyloid beta precursor protein binding family B member 2)
- NR2F6 (nuclear receptor subfamily 2 group F member 6)
- CACNA1G (calcium voltage-gated channel subunit alpha1 G)
- FEZ2 (fasciculation and elongation protein zeta 2)
- CKB (creatine kinase B)
- HAX1 (HCLS1 associated protein X-1)
- MELK (maternal embryonic leucine zipper kinase)
- B9D2 (B9 domain containing 2)
- CXCR4 (C-X-C motif chemokine receptor 4)
- WSB1 (WD repeat and SOCS box containing 1)
- ZPBP (zona pellucida binding protein)
- FN1 (fibronectin 1)
- BTF3P11 (basic transcription factor 3 pseudogene 11)
- AKR1C1 (aldo-keto reductase family 1 member C1)
- IER3IP1 (immediate early response 3 interacting protein 1)
- PTK2B (protein tyrosine kinase 2 beta)
- PPIA (peptidylprolyl isomerase A)

Down-regulated or lower (54):
- AAK1 (AP2 associated kinase 1)
- ABCG1 (ATP binding cassette subfamily G member 1)
- ACVR1 (activin A receptor type 1)
- ALDH4A1 (aldehyde dehydrogenase 4 family member A1)
- ANGPTL2 (angiopoietin like 2)
- ANKRD36BP2 (ankyrin repeat domain 36B pseudogene 2)
- ARL1 (ARF like GTPase 1)
- ATXN2L (ataxin 2 like)
- B3GAT3 (beta-1,3-glucuronyltransferase 3)
- BCAR3 (BCAR3 adaptor protein, NSP family member)
- BCL2L13 (BCL2 like 13)
- BRD4 (bromodomain containing 4)
- C6orf62 (chromosome 6 open reading frame 62)
- CALM1 (calmodulin 1)
- CARD8 (caspase recruitment domain family member 8)
- CCNC (cyclin C)
- CD320 (CD320 molecule)
- CD58 (CD58 molecule)
- CDKN2A (cyclin dependent kinase inhibitor 2A)
- CHML (CHM like Rab escort protein)
- CHN2 (chimerin 2)
- CNOT4 (CCR4-NOT transcription complex subunit 4)
- CPSF7 (cleavage and polyadenylation specific factor 7)
- CXCR5 (C-X-C motif chemokine receptor 5)
- CYP3A43 (cytochrome P450 family 3 subfamily A member 43)
- DFFB (DNA fragmentation factor subunit beta)
- DLGAP1 (DLG associated protein 1)
- DNTTIP2 (deoxynucleotidyltransferase terminal interacting protein 2)
- EIF2B3 (eukaryotic translation initiation factor 2B subunit gamma)
- ENTPD4 (ectonucleoside triphosphate diphosphohydrolase 4)
- EPRS1 (glutamyl-prolyl-tRNA synthetase 1)
- FSTL3 (follistatin like 3)
- FZD7 (frizzled class receptor 7)
- GNAS (GNAS complex locus)
- GP1BA (glycoprotein Ib platelet subunit alpha)
- GTPBP3 (GTP binding protein 3, mitochondrial)
- HHLA1 (HHLA1 neighbor of OC90)
- HTR5A (5-hydroxytryptamine receptor 5A)
- LSM14A (LSM14A mRNA processing body assembly factor)
- MARS1 (methionyl-tRNA synthetase 1)
- MTERF3 (mitochondrial transcription termination factor 3)
- NMT1 (N-myristoyltransferase 1)
- OXCT1 (3-oxoacid CoA-transferase 1)
- P2RY2 (purinergic receptor P2Y2)
- PTPN21 (protein tyrosine phosphatase non-receptor type 21)
- RBCK1 (RANBP2-type and C3HC4-type zinc finger containing 1)
- SKIC8 (SKI8 subunit of superkiller complex)
- SLF2 (SMC5/6 complex localization factor 2)
- SND1-IT1 (SND1 intronic transcript 1)
- STX1A (syntaxin 1A)
- TBC1D1 (TBC1 domain family member 1)
- TMEM109 (transmembrane protein 109)
- WASHC3 (WASH complex subunit 3)
- XPO7 (exportin 7)
